Gene set: Cxcr4 Cxcl12-Independent Mll-Af9-Driven Myeloid GSE135275 2
Species: Mus musculus
Database: Enrichr library RNAseq Automatic GEO Signatures Mouse
Study: GSE135275
Set type: genes differentially expressed between conditions of a GEO RNA-seq study

Up-regulated or higher (250):
2510039O18Rik, 4930438A08Rik, Abtb1, Acap1, Actn1, Adgre5, Adpgk, Agpat2, Aldh3b1, Alox5, Alox5ap, Amotl2, Anxa1, Ap2m1, Apobr, Apoe, Aprt, Por, Arhgap4, Arhgap9, Arhgdib, Arln, Arpc1b, Arpc2, Arrb2,
Atn1, Atox1, Atp5f1e, Atp5mc3, Atp5pd, Atp5pf, Atp5po, Atp6v1f, Aurkaip1, Axl, Bbln, BC100530, Bcl2a1b, Bhlhe40, C1qtnf12, C3, C5ar1, Camp, Capn1, Capzb, Card10, Ccnd3, Cd14, Cd24a, Cd300c2,
Cd300lf, Cd33, Cd63, Cd9, Cdk2ap2, Cdkn2d, Cebpb, Cebpe, Chmp2a, Chmp4b, Cib1, Ckap4, Clec4a2, Clec5a, Cnn2, Coro1a, Cotl1, Cox6a1, Csf2ra, Csta2, Cstdc4, Ctsb, Ctsd, Cyba, Cyfip2,
Dach1, Dapk3, Dgat1, Dok3, Dusp2, Efhd2, Ets1, Fabp4, Fau, Fcer1g, Fcnb, Fgr, Ftl1, G6pdx, Gabarap, Gadd45a, Gm9843, Gmfg, Gnai2, Gnb2, Gpi1, Gpr84, Gpsm3, Grina, H2aj,
Hck, Hhex, Hmgn2, Hoxa5, Hsd11b1, Id2, Ifi27, Inpp5j, Itgam, Itgax, Itgb2, Itgb2l, Jup, Kifc3, Laptm5, Lcn2, Lcp2, Lrg1, Lrp1, Lta4h, Ltb4r1, Ltf, Marcks, Marcksl1, Mboat7,
Mcemp1, Mdh2, Megf9, Midn, Miga1, Mmp9, Mogat2, Mrc1, Mrpl57, Mrps12, Msra, Msrb1, Mt1, Mxd1, Myl12a, Myl12b, Myl6, Ncf4, Ndufa2, Ndufb3, Ngp, Ear2, Oas1a, Oaz1, Olfm4,
Olfml2b, Osgin1, Park7, Pde2a, Pfn1, Pglyrp1, Pgp, Phospho1, Pi16, Pik3ap1, Pilra, Pilrb1, Pilrb2, Pkm, Pla2g2d, Plbd1, Pnkp, Ppp1ca, Prdx5, Prelid1, Prr13, Pygl, Rac2, Raly, Rasgrp4,
Rnaseh2c, Rnf19b, Rnh1, Rogdi, Rpl10, Rpl13a, Rpl18, Rpl22l1, Rpl27, Rpl37a, Rpl39, Rps11, Rps19, Rps6ka2, Rsrp1, S100a11, S100a8, S100a9, S1pr4, Scand1, Sdc3, Selenop, Sem1, Sema4a, Septin5,
Serf2, Spp1, Sh3bgrl3, Siglec1, Siglece, Slc22a15, Slc2a3, Slc40a1, Slc6a13, Slfn2, Smdt1, Smim14, Smim3, Snrpb, Spi1, Spint2, Sqor, Stfa1, Stfa2, Stfa2l1, Stfa3, Sub1, Taldo1, Tgm2, Thbs1,
Timm13, Timp2, Tinagl1, Tle5, Tmbim6, Tmem120a, Tmem154, Tmem40, Tmem63a, Tmsb4x, Tom1, Trem1, Triobp, Tspo, Tuba1c, Tuba8, Twf2, Ubl5, Unc13d, Vasp, Vcam1, Wdr83os, Wfdc21, Wipi1, Zfand3

Down-regulated or lower (250):
mt-Atp6 Mia2 Myo5a Ptbp3 Ppp4r2 Sh3bgrl Cct5 Zfp984 Ppig Emb Canx Ap1s2 Fubp1 Nopchap1 Lrrc58 Atf7 Smc2 Trpm7 Usp9x Rif1 Zfp91 Phc3 mt-Co3 Znf41-ps Glce
Cpsf6 Zdhhc20 Ccdc50 Mgat5 Hnrnph1 Dnajc10 Abcb1b Fasn Lman1 Sp1 Ube3a Thoc2 Ddx46 Akap9 Cops2 Dmxl1 Slc7a6 Pds5b Itga1 BC005537 Lcorl Tnpo1 Srsf10 Wdr26 Ipo7
Npm1 Cebpg Hnrnpa3 Tardbp Lypla1 Osbpl8 Tmx3 Acaca Slc38a6 Zfp52 Man1a Celf2 Gabpb2 Zbtb18 Tmem229b Bpnt2 Far1 Nampt Gabpa Ptpn4 Ccar1 Parp1 Caprin1 Zscan26 Padi2
Slc39a9 Gm21092 Hsp90ab1 Abce1 Hspd1 Ssr1 Zfp35 Cd93 Smchd1 Cyp51 Dhx9 Kpna6 F13a1 Nsd1 Mier1 Mims1 Ppp3cb Zfp942 Atl3 Celf1 Nap1l1 St8sia4 Pola1 Nucleolin Slc16a10
Atp13a3 Gm12896 Cdc27 Zfp268 Mcf2l Ddx3x Dkc1 Cep350 Btaf1 Top2b Zfp638 BC035044 Bzw1 Gm8203 Xpr1 Gls Styx-ps Tomm70a Mbtd1 Cul4b Zfp991 Txndc5 Cd34 Cbfa2t3 Fam120a
Sfpq Syncrip Hnrnpu Gm28439 Rrbp1 Dock10 Psme4 Smg1 Selenot Arglu1 Ccnd1 Rmnd5a Cdk6 Eml4 Tmed5 Dpy19l1 Cmah Srsf1 Ddx6 Nsa2 Qki Calr Nucks1 Rbm39 Nup210
Zfp992 Tmem33 Ppp4r3b Senp5 Atrx Foxp1 Chordc1 Tmem245 Lrpprc Xiap Gria3 Mtdh Zfp932 Elavl1 Ms4a6b Rfx7 Mbnl1 Orc2 Taf1 Lnpep Dusp11 Phip Clip1 Mib1 Mdn1
Dhdh Bcl2 Atxn3 Abcb7 Strn3 Rpl5 Gbp3 Ptges3-ps Etnk1 Actr2 Ubxn7 Xpo1 Pecam1 9930111J21Rik1 Rassf4 Cbx5 Zfp808 Prpf4b Vps13c Mtrex Usp31 Itpr1 Cnot6 Slc29a3 Ppip5k2
Cnot6l Mdm4 Zfp120 Zdhhc21 Pum2 Mgam Ccr2 Pou2f1 Otud4 Ms4a6c Uck2 Zfp704 Cbfb Cyb5b Mis18bp1 Gpr141 Smc6 Klhl9 Rpn1 Dock11 Huwe1 Macf1 Zbed4 Papola Stk26
Akap11 Dcp2 Dcun1d1 9930111J21Rik2 Utp20 Qser1 GM9864 Prpf40a Pa2g4 Dicer1 Nol8 Atp2a2 Matr3 mt-Nd4l Ero1a Ripk1 Ly86 Eif4g2 Eif3j2 Stag2 Itga4 Slc38a1 Bptf Zfp81 Sell
